CPC012 SKB 24H-BRD-K74797618-10.0
Homo sapiens, Enrichr library LINCS L1000 Chem Pert

Set type: genes differentially expressed after treatment with a drug or compound
Resource: https://clue.io/

Up-regulated or higher (40):
- HSPH1 (heat shock protein family H (Hsp110) member 1)
- NREP (neuronal regeneration related protein)
- ZNF148 (zinc finger protein 148)
- DYNC1LI1 (dynein cytoplasmic 1 light intermediate chain 1)
- RNF34 (ring finger protein 34)
- UBE3B (ubiquitin protein ligase E3B)
- DICER1 (dicer 1, ribonuclease III)
- DDX4 (DEAD-box helicase 4)
- C6orf62 (chromosome 6 open reading frame 62)
- IGHM (immunoglobulin heavy constant mu)
- DNTTIP2 (deoxynucleotidyltransferase terminal interacting protein 2)
- DVL1 (dishevelled segment polarity protein 1)
- LSM14A (LSM14A mRNA processing body assembly factor)
- PRCP (prolylcarboxypeptidase)
- EIF4B (eukaryotic translation initiation factor 4B)
- HNRNPH2 (heterogeneous nuclear ribonucleoprotein H2)
- ERAP1 (endoplasmic reticulum aminopeptidase 1)
- AAK1 (AP2 associated kinase 1)
- PSIP1 (PC4 and SRSF1 interacting protein 1)
- SH3BP5 (SH3 domain binding protein 5)
- PTPRF (protein tyrosine phosphatase receptor type F)
- APOOL (apolipoprotein O like)
- LILRB3 (leukocyte immunoglobulin like receptor B3)
- BRS3 (bombesin receptor subtype 3)
- CHMP6 (charged multivesicular body protein 6)
- JPT2 (Jupiter microtubule associated homolog 2)
- BSPRY (B-box and SPRY domain containing)
- INVS (inversin)
- PRPF18 (pre-mRNA processing factor 18)
- C11orf71 (chromosome 11 open reading frame 71)
- CARMIL1 (capping protein regulator and myosin 1 linker 1)
- PTK2B (protein tyrosine kinase 2 beta)
- PTPN6 (protein tyrosine phosphatase non-receptor type 6)
- CCDC59 (coiled-coil domain containing 59)
- PHGDH (phosphoglycerate dehydrogenase)
- IQGAP1 (IQ motif containing GTPase activating protein 1)
- ZNF586 (zinc finger protein 586)
- H2AC11 (H2A clustered histone 11)
- PMM2 (phosphomannomutase 2)
- PSORS1C2 (psoriasis susceptibility 1 candidate 2)

Down-regulated or lower (68):
- HTR3A (5-hydroxytryptamine receptor 3A)
- MEAK7 (MTOR associated protein MEAK7)
- CD55 (CD55 molecule (Cromer blood group))
- PIGB (phosphatidylinositol glycan anchor biosynthesis class B)
- FTSJ1 (FtsJ RNA 2'-O-methyltransferase 1)
- DNAJC6 (DnaJ heat shock protein family (Hsp40) member C6)
- ZYX (zyxin)
- AARS1 (alanyl-tRNA synthetase 1)
- ZNF813 (zinc finger protein 813)
- CDC14A (cell division cycle 14A)
- ASS1 (argininosuccinate synthase 1)
- ZSCAN12 (zinc finger and SCAN domain containing 12)
- ZNHIT6 (zinc finger HIT-type containing 6)
- APRT (adenine phosphoribosyltransferase)
- CMPK1 (cytidine/uridine monophosphate kinase 1)
- NOS2 (nitric oxide synthase 2)
- BCLAF1 (BCL2 associated transcription factor 1)
- CHRNA4 (cholinergic receptor nicotinic alpha 4 subunit)
- DGCR6L (DiGeorge syndrome critical region gene 6 like)
- NRCAM (neuronal cell adhesion molecule)
- CERS4 (ceramide synthase 4)
- NAV2 (neuron navigator 2)
- SYTL2 (synaptotagmin like 2)
- CDC14B (cell division cycle 14B)
- ID2 (inhibitor of DNA binding 2)
- CHST3 (carbohydrate sulfotransferase 3)
- CDKN2D (cyclin dependent kinase inhibitor 2D)
- ZNHIT2 (zinc finger HIT-type containing 2)
- TAF4 (TATA-box binding protein associated factor 4)
- IFT122 (intraflagellar transport 122)
- AGGF1 (angiogenic factor with G-patch and FHA domains 1)
- CYTH1 (cytohesin 1)
- EIF5A (eukaryotic translation initiation factor 5A)
- CASKIN2 (CASK interacting protein 2)
- IFNW1 (interferon omega 1)
- CRYZ (crystallin zeta)
- PLEKHH3 (pleckstrin homology, MyTH4 and FERM domain containing H3)
- EPRS1 (glutamyl-prolyl-tRNA synthetase 1)
- HAX1 (HCLS1 associated protein X-1)
- MPP3 (MAGUK p55 scaffold protein 3)
- BTF3P11 (basic transcription factor 3 pseudogene 11)
- ZNF79 (zinc finger protein 79)
- DLEC1 (DLEC1 cilia and flagella associated protein)
- ZNF783 (zinc finger protein 783)
- SLC38A6 (solute carrier family 38 member 6)
- GNB1 (G protein subunit beta 1)
- NOTCH2 (notch receptor 2)
- FPR2 (formyl peptide receptor 2)
- ATP6V0E1 (ATPase H+ transporting V0 subunit e1)
- ADSL (adenylosuccinate lyase)
- BMP3 (bone morphogenetic protein 3)
- AKT1 (AKT serine/threonine kinase 1)
- ATG4A (autophagy related 4A cysteine peptidase)
- HNRNPL (heterogeneous nuclear ribonucleoprotein L)
- CD58 (CD58 molecule)
- ARHGAP33 (Rho GTPase activating protein 33)
- ABCE1 (ATP binding cassette subfamily E member 1)
- HBB (hemoglobin subunit beta)
- ZSCAN16 (zinc finger and SCAN domain containing 16)
- TGM2 (transglutaminase 2)
- CD24 (CD24 molecule)
- RADX (RPA1 related single stranded DNA binding protein, X-linked)
- DTX2 (deltex E3 ubiquitin ligase 2)
- AP2B1 (adaptor related protein complex 2 subunit beta 1)
- NRF1 (nuclear respiratory factor 1)
- HBS1L (HBS1 like translational GTPase)
- B9D2 (B9 domain containing 2)
- KDSR (3-ketodihydrosphingosine reductase)
